Organism: Homo sapiens
Source: Enrichr library LINCS L1000 Chem Pert
Set type: genes differentially expressed after treatment with a drug or compound
Resource: https://clue.io/

Up-regulated or higher (133):
ABCA1, ADAM28, ADCY1, ADIRF, ALOX5, ANGPTL2, ANKRD36B, ANXA1, ARL4C, ARNT2, ATP9A, CAMK2N1, CAMLG, CASP1, CCNB1IP1, CCNG2, CD55, CDH11, CDK19, CDKN1A, CHI3L1, CHST1, CLEC2B, COL10A1, CPB1,
CPE, CSNK2A2, CTSK, CXADR, DACH1, DHRS3, DKK3, DOCK9, DPP4, DUSP4, DUSP6, EIF3D, EPCAM, EPS8, ETV1, EZH1, FAP, FCGRT, FXR1, GABRP, GALC, GBP2, GCC2, GPNMB, GPR37,
GPX4, GRB7, GSDMB, GSN, GUSB, H2AC25, HAUS4, HEBP1, HEBP2, HES1, HLA-DPA1, HMGA1, HMGA2, HOXB7, HSD17B11, HSD17B2, ID1, IGBP1, IL20RA, IQGAP1, IRS2, ITGB4, KCNJ2, KCNN4, KLHL24,
KYNU, LETMD1, LINC00342, LPAR6, LXN, MAP3K5, MAP7, MECOM, MMP2, N4BP2L1, NOP53, NR4A2, NT5E, OPTN, PDE4B, PDE4DIP, PIK3IP1, PILRB, PLAU, PLPP2, POSTN, PPOX, PRKACB, PRKAR2B, PTEN,
QARS, RABGAP1L, RAPGEF5, RFNG, RGCC, RPS6KA2, RPS6KA5, SLC25A6, SNHG32, SOX4, SOX9, SPON1, SPRY1, SPRY2, ST13, STX1A, SWAP70, SYNE2, SYNJ2, TMEM63A, TMSB15A, TNFSF10, TPP1, TRIB2, TRIM2,
TRIM22, TSPAN12, VCAN, VPS51, WDR19, XIST, YPEL1, ZNF277

Down-regulated or lower (131):
- PCOLCE2 (procollagen C-endopeptidase enhancer 2)
- MAL (mal, T cell differentiation protein (MAL blood group))
- CCL20 (C-C motif chemokine ligand 20)
- PLOD2 (procollagen-lysine,2-oxoglutarate 5-dioxygenase 2)
- TIMM17A (translocase of inner mitochondrial membrane 17A)
- HMGCS1 (3-hydroxy-3-methylglutaryl-CoA synthase 1)
- CALU (calumenin)
- SIAH2 (siah E3 ubiquitin protein ligase 2)
- SCARB1 (scavenger receptor class B member 1)
- NAA15 (N-alpha-acetyltransferase 15, NatA auxiliary subunit)
- DHCR24 (24-dehydrocholesterol reductase)
- RIOX2 (ribosomal oxygenase 2)
- NFKBIA (NFKB inhibitor alpha)
- EPRS1 (glutamyl-prolyl-tRNA synthetase 1)
- FKBP14 (FKBP prolyl isomerase 14)
- CTSC (cathepsin C)
- ABAT (4-aminobutyrate aminotransferase)
- LRRC59 (leucine rich repeat containing 59)
- S100A2 (S100 calcium binding protein A2)
- ANXA6 (annexin A6)
- TNNC1 (troponin C1, slow skeletal and cardiac type)
- ODC1 (ornithine decarboxylase 1)
- MYCBP (MYC binding protein)
- SLC26A2 (solute carrier family 26 member 2)
- PYCR1 (pyrroline-5-carboxylate reductase 1)
- SPRR2B (small proline rich protein 2B)
- CCL2 (C-C motif chemokine ligand 2)
- FNDC3B (fibronectin type III domain containing 3B)
- LY6D (lymphocyte antigen 6 family member D)
- P4HA2 (prolyl 4-hydroxylase subunit alpha 2)
- GSPT1 (G1 to S phase transition 1)
- INSIG1 (insulin induced gene 1)
- IARS1 (isoleucyl-tRNA synthetase 1)
- CYCS (cytochrome c, somatic)
- TFRC (transferrin receptor)
- PLAC8 (placenta associated 8)
- COL5A1 (collagen type V alpha 1 chain)
- DEFB1 (defensin beta 1)
- UAP1 (UDP-N-acetylglucosamine pyrophosphorylase 1)
- EMP2 (epithelial membrane protein 2)
- SLC25A32 (solute carrier family 25 member 32)
- ARF4 (ARF GTPase 4)
- ACSL3 (acyl-CoA synthetase long chain family member 3)
- CLIC3 (CLIC family member 3)
- AK4 (adenylate kinase 4)
- PSAT1 (phosphoserine aminotransferase 1)
- ATP6V1D (ATPase H+ transporting V1 subunit D)
- GALNT2 (polypeptide N-acetylgalactosaminyltransferase 2)
- TUBB6 (tubulin beta 6 class V)
- ENO1 (enolase 1)
- FAM162A (family with sequence similarity 162 member A)
- MGAT2 (alpha-1,6-mannosyl-glycoprotein 2-beta-N-acetylglucosaminyltransferase)
- CD59 (CD59 molecule (CD59 blood group))
- EMP3 (epithelial membrane protein 3 (MAM blood group))
- RCAN1 (regulator of calcineurin 1)
- SLC39A14 (solute carrier family 39 member 14)
- GSTM3 (glutathione S-transferase mu 3)
- IRF4 (interferon regulatory factor 4)
- ASNS (asparagine synthetase (glutamine-hydrolyzing))
- PGM1 (phosphoglucomutase 1)
- LOX (lysyl oxidase)
- SRPRB (SRP receptor subunit beta)
- HSPB8 (heat shock protein family B (small) member 8)
- FKBP11 (FKBP prolyl isomerase 11)
- P3H2 (prolyl 3-hydroxylase 2)
- HACD1 (3-hydroxyacyl-CoA dehydratase 1)
- MSMO1 (methylsterol monooxygenase 1)
- SDC2 (syndecan 2)
- CXCL12 (C-X-C motif chemokine ligand 12)
- ATP1B1 (ATPase Na+/K+ transporting subunit beta 1)
- BNIP3 (BCL2 interacting protein 3)
- SFRP1 (secreted frizzled related protein 1)
- LAPTM4B (lysosomal protein transmembrane 4 beta)
- SSR1 (signal sequence receptor subunit 1)
- GLS (glutaminase)
- CHORDC1 (cysteine and histidine rich domain containing 1)
- QPRT (quinolinate phosphoribosyltransferase)
- CDH2 (cadherin 2)
- TSLIG3A (tRNA splicing ligase complex subunit 3A)
- KRT6A (keratin 6A)
- LDLR (low density lipoprotein receptor)
- C11orf24 (chromosome 11 open reading frame 24)
- ACOT9 (acyl-CoA thioesterase 9)
- SELENOT (selenoprotein T)
- MAGEA6 (MAGE family member A6)
- SEC23A (SEC23 homolog A, COPII component)
- XBP1 (X-box binding protein 1)
- MLEC (malectin)
- BAG2 (BAG cochaperone 2)
- HAPLN1 (hyaluronan and proteoglycan link protein 1)
- ICAM1 (intercellular adhesion molecule 1)
- DDIT4 (DNA damage inducible transcript 4)
- SPCS3 (signal peptidase complex subunit 3)
- KDELR2 (KDEL endoplasmic reticulum protein retention receptor 2)
- ATP1B3 (ATPase Na+/K+ transporting subunit beta 3)
- FABP7 (fatty acid binding protein 7)
- IGFBP5 (insulin like growth factor binding protein 5)
- SQLE (squalene epoxidase)
- MAGED1 (MAGE family member D1)
- PHLDA2 (pleckstrin homology like domain family A member 2)
- TMED9 (transmembrane p24 trafficking protein 9)
- THBS1 (thrombospondin 1)
- NUP98 (nucleoporin 98 and 96 precursor)
- MAGEA3 (MAGE family member A3)
- PGC (progastricsin)
- SLC7A5 (solute carrier family 7 member 5)
- CRYAB (crystallin alpha B)
- DLK1 (delta like non-canonical Notch ligand 1)
- EGF (epidermal growth factor)
- SYNCRIP (synaptotagmin binding cytoplasmic RNA interacting protein)
- HSPA5 (heat shock protein family A (Hsp70) member 5)
- RHCG (Rh family C glycoprotein)
- DLC1 (DLC1 Rho GTPase activating protein)
- TNFAIP3 (TNF alpha induced protein 3)
- PUF60 (poly(U) binding splicing factor 60)
- AKR1B10 (aldo-keto reductase family 1 member B10)
- IGFBP3 (insulin like growth factor binding protein 3)
- SPRR1A (small proline rich protein 1A)
- ASS1 (argininosuccinate synthase 1)
- KDELR3 (KDEL endoplasmic reticulum protein retention receptor 3)
- HSPA13 (heat shock protein family A (Hsp70) member 13)
- SLC7A1 (solute carrier family 7 member 1)
- CA12 (carbonic anhydrase 12)
- PI3 (peptidase inhibitor 3)
- MATN2 (matrilin 2)
- PRMT1 (protein arginine methyltransferase 1)
- PGK1 (phosphoglycerate kinase 1)
- CFLAR (CASP8 and FADD like apoptosis regulator)
- DHCR7 (7-dehydrocholesterol reductase)
- CTSZ (cathepsin Z)
- PRDX4 (peroxiredoxin 4)

Set: LJP006 HA1E 24H-GSK-2126458-3.33
